Gene list: CRCGN008_HEPG2_24H:B03
Species: Homo sapiens
Database: Harmonizome dataset Carcinogenome Chemical Perturbation Carcinogenicity Signatures
Description: DMSO perturbation at 24 h in HEPG2 (Carcinogenome)
Set type: small molecule perturbation
Association: gene-small molecule perturbation associations by differential expression of gene following small molecule perturbation
Measurement: gene expression by L1000 assay

Increased expression (23):
CYCS, STIMATE, MLLT11, CBR3, ABCC5, P4HTM, INPP4B, HLA-DRA, IDE, CDPF1, EGF, MAP7, RRAGA, IKBKE, GPATCH8, CEMIP2, CDK19, SCRN1, TMEM248, DYRK3, MAPKAPK2, CNPY3, NDUFS1

Decreased expression (32):
HACD3, PCNA, TLCD3A, PKIG, HSPA8, ZW10, SNX11, USP6NL, ART4, HNMT, OXA1L, KCNIP1, ITGB1BP1, RBM34, AZGP1, TNFAIP8, MARCHF1, GRN, FASTKD5, SNTG1, CLIC2, LGALS14, LTA, GABRA3, RNFT2,
FEZF2, TTPA, FAM50B, GNGT2, CCL16, WDCP, RGSL1
